Organism: Rattus norvegicus
Source: Enrichr library DrugMatrix
Set type: genes differentially expressed in rat or human cells and tissues after a compound
Resource: https://ntp.niehs.nih.gov/drugmatrix/

Up-regulated or higher (307):
Cox5a, Cd74, Col18a1, Cth, Rps5, Rpl39, Emc3, Tmem256, Ldlr, Rab5if, Rps17, Parp16, Rpl23, Stbd1, Cela1, Akap4, Wbp2, Dazap1, Tpsb2, Prdx1, Ifrd1, Reep6, RGD1561181, Nqo1, Manf,
Ctsl, Zfp354a, Mpc1, Fh, Hpn, C5h1orf50, Vtn, Cyp1a1, Hsd17b12, Psmb7, Btg2, Myh9, Sdf2l1, Etf1, Nme2, Gsr, Ndel1, Sec22b, Plg, Akr1d1, Klf6, Gdf15, Acp2, Akr7a3, Arf5,
Crat, Tmem205, Pdia3, Rps15, Uqcrh, Cyp3a18, Cd14, Adora3, Papolb, Amacr, Prelid1, Rcl1, Mbl1, Serpina3m, Mtor, Glod5, Tars1, Gsta2, Ube2g2, Rpl35a, Rps6, Eif4a1, LOC302085, Rpl29, Enpp2,
Slpi, Orm1, Fabp7, Rpl32, Cebpa, Retreg1, Canx, Cyp3a23-3a1, Sgta, Gadd45a, Slc38a2, Tmem14c, Atf3, Pgls, Slc25a20, Mrpl14, Chac1, Pold4, Tmem223, Cyp2c11, Rps20, Naxe, Nlgn2, Mpst, Pacsin3,
Cmbl, Timm13, Fmo5, Ets2, Acaa1b, Cyp51, Dio1, Psme1, Abcb6, Mtarc2, Serpina3c, Gck, Micos10, Pdia4, Herpud1, Psma6, Cyp4f6, Aox1, Lamp1, Ppm1a, Ctsd, Cxcl1, Smad5, Cxadr, Shmt2,
Rnf139, Insig2, Tnfrsf12a, Nedd8, Ppp4r3a, Selenbp1, Cox17, Bsg, Rfc1, Stmp1, Cdkn1a, Mrpl32, Slc22a18, Rps11, Gamt, Hsd17b2, Fkbp11, Cks1b, Gjb1, Atp1b1, Fgb, Pbld1, Pts, Gstt3, Sds,
Psmb4, Map2k5, Etfb, Gclm, Cyp2a2, Tuba1b, Eci3, Vmp1, Tsc22d1, Ninj1, Masp2, Fmc1, Apoa2, Tgif1, Rdh16, Nob1, Cstb, Ugt2b15, Litaf, Samm50, Srsf5, Slc27a2, Rpl12, Gstm1, Atp5po,
Decr1, Psmd2, Ceacam1, Unc5a, Pkdcc, Crot, Acads, Cdip1, Ehhadh, Psmb2, Egr1, Pnrc1, Pgrmc1, Tsku, Hmgcr, Cyp2c6, Rps10, Tat, Psmb3, Nudt4, Id2, Trak2, Sar1b, Depp1, Slc22a7,
C1qb, Dstn, Cxcl9, Ddx27, Pdlim1, Oxa1l, Ppcs, Rpl10a, Mrps14, Pck1, Macir, Tmed9, C5h1orf210, Cyp2c22, Tm4sf4, Atp5pb, Jun, Ebpl, Rpsa, Junb, Dnase1l3, Npm1, Nupr1, Cyb5a, P4hb,
Ephx1, RT1-Da, Slc3a2, Hmga2, Tmed2, Myc, Tfrc, Eef1b2, Kdelr1, Atp5f1c, Slc2a2, Mrps18b, Acta2, Sephs2, UGT1A6, Rps19, Agt, Hoga1, Abcc2, Serpina3n, Fabp1, Grpel1, Retsat, Dnajc3, Lactb2,
Ssr2, Atp5f1d, Rps7-ps20, Slc22a1, Rpl10, Ccs, Mif, Enc1, Csad, Cavin3, Tsc22d3, Cyp1a2, Azgp1, Gdf11, Mrps28, Nfe2l2, Tubb4b, Adprs, Ssr3, Comt, Hmgcs1, Zfp36, Atp5mc1, Hspa8, Psma4,
Upb1, Psmd4, Ubqln1, Nme1, Alas1, Ppp1r15a, RGD1564906, Cyp2e1, Adra2b, C1s, Use1, Gch1, Fos, Stard10, Mfsd2a, Pdk4, Ndufa3, Ppp1ca, Slc25a3, Tmbim6, Cyp7a1, Hspb8, Rraga, Fgf9, Perp,
Alb, Slc25a25, Apoa1, Trir, Ier2, Ppp2ca, Hadhb

Down-regulated or lower (293):
Pkig, Ly86, Pah, Fcgrt, Erlin1, Lman1, Btf3, Cyp2f4, Prkd3, Cxxc5, Plpbp, Agxt2, Slc39a8, Mgst1, Kctd6, Slc10a1, Ankrd13c, Popdc2, Sult2a1, Xylb, Lrp1, Nfib, Macroh2a1, Mogs, Yipf1,
Ankrd46, Apoe, Ammecr1l, Mrfap1, Dlc1, Serpina10, Dgat2, Tmem150a, Alcam, Srd5a1, Serping1, Vegfa, Itih4, Selenop, C13h1orf115, Gbe1, Nrbp2, Selenof, Bckdhb, Fetub, Dpyd, Maob, Btbd1, Jagn1, Aadat,
Vdac3, Aldh6a1, C4bpb, Tmem176a, Acox1, Tram1, Zfhx4, Igfbp3, Bri3, Alas2, C9, Echdc2, Ei24, Ftcd, Arhgef19, Dynlt3, Avpr1a, Cd302, Znrf1, Sptbn1, Kank1, Ergic1, Rbbp6, Cdc50a, Adhfe1,
Atp5mc3, Abhd6, Rnf128, Lamp2, Mdh2, G6pc1, Acy1, Atp6ap2, Fmo1, Apeh, Tpt1, Ahcy, Stat3, Fth1, Pgcka1, Ip6k1, Nipsnap1, Pttg1ip, Hsd17b6, Foxa2, Selenoh, Mtarc1, Akr1c14, Ybx3, Ctsf,
Mdh1, Hp, Ccz1, Mgat3, Ca3, Nrep, Bpnt1, Oas1k, Cbs, Itpa, Aldh3a2, Pitpnb, Adh1c, Slc40a1, Sult1a1, Ndufv2, Isca2, Dhtkd1, RGD1565157, Kmo, Gckr, Hrg, Papss2, Stt3b, Sft2d2,
Hal, Ldha, Ces1c, Sec11a, Sc5d, Pon1, Alad, Pacc1, Ttn, Marchf6, LOC120102456, Rbp1, Tacr1, Fgfr2, Nsdhl, Prdx4, Mat1a, Sert1, Acadl, Sdhb, Fasn, Ibsp, Arl6ip5, LOC685548, Tspan12,
Rarres2, Ddx6, Napa, Plpp3, Stap2, Lipc, Prph, Carhsp1, Aadac, Gda, F10, Dusp7, Tcp1, Ephx2, Acadm, Glul, Msl2, Rnls, Pklr, Pxmp2, Clp1, Rps3a, Ccdc126, Ethe1, Rida,
Clpx, Wdfy1, Pecr, Sparc, As3mt, Bkgd, Pex5, Gys2, Irak1, Abcc6, Hspa5, Gk, Osgin1, Ccl6, Egfr, Akr1a1, Immt, Cideb, Sult1e1, Rab29, Rnase4, Amfr, Tmed7, Cdo1, Rbis,
Stac3, Txn1, G0s2, Serpind1, Ppa1, Psme2, Sub1, Mgat4b, Nnt, Prodh1, Prodh2, Apcs, Lage3, Smim14, Hprt1, St3gal6, Khk, Gnmt, Acss2, Dab2ip, Slc37a4, Adi1, Gusb, Pgk1, Dpys,
Esd, Trak1, Asgr1, Cpd, Slc25a30, Gsta3, Snx3, Pmpca, Glyatl2, Mtch2, Sypl1, Slco2b1, Atp5f1a, Grhpr, Diaph1, Rbm39, Hacl1, Havcr1, Xpo7, Cops4, Rnpc3, Enpep, Apoc1, Gdi2, Ugp2,
Eif2s2, C3, Il33, Irf2bpl, Snw1, Otc, Acaa2, Pnp, SULT1C1, Irf7, Furin, Hspe1, Ndufb5, Spp2, Stat2, Usp18, Tmem183a, Prpsap2, Cxcl12, Ddc, RGD1309362, Mpnd, Arap1, C4bpa, Cggbp1,
LOC679725, Atp2b1, Auh, Lypla2, Pabir1, Mrpl28, Itih3, Acsl4, C2, Cp, LOC120101643, Urod, Timm8a1, Arf4, Hadh, Pemt, Zfand6, Cpb2

Gene list: Oxfendazole-1500 mg/kg in CMC-Rat-Liver-3d
